Organism: Mus musculus
Source: Enrichr library RNA-Seq Disease Gene and Drug Signatures from GEO
Set type: genes differentially expressed between conditions of a GEO RNA-seq study
Resource: http://www.ncbi.nlm.nih.gov/geo/

Up-regulated or higher (499):
Cpt1b, Calm1, Paqr8, Fam43a, Plekhh1, Fam13c, Csde1, Rhoa, Gabra2, Tra2a, Gdi1, Hip1, Tagln3, Arid5b, Arpc4, Qki, Abcd2, Wwc2, Myo1c, Asb7, Fktn, Zbed6, Gabrb3, Mast4, Rhou,
Qdpr, Map4k3, H2-K1, Uqcrh, Fabp7, Srsf5, Scd1, Pgam1, Ano3, Lins1, Daam1, Nipbl, Appl2, Pdk4, Tax1bp1, Slc2a4, Bcan, Lmbrd1, Dock1, Tcf25, Mllt11, Calm2, Cxcl12, Ntm, Nfkbia,
Igfbp5, Dgat2, Klhdc7a, Sec62, Kcnj10, Cdc37l1, Mdm4, Hba-a1, Rbl2, Gm5537, Grpel1, Rbm3, Eif3a, Slc20a1, Scp2, Abcf3, Ndufs1, Actr2, Heg1, Thrsp, Ptma, Fgfr3, Etfa, Pcsk6, Ube2j1,
Aco2, Gm4724, Gpam, Apba2, Acadm, Nucleolin, Eng, Gdi2, Col12a1, Cnih1, Cd36, Ndufv1, Thy1, Rgs5, Taldo1, Got1, Atp1b2, Slco1c1, Lipe, Prdx6, Dbi, Lars2, mt-Co1, Snrpa1, Otud7a,
Asb13, Sema3c, Fads2, Rps23, Ca2, Megf10, Mon2, Ces1d, Eci1, Mpz, Mat2a, Mphosph10, Rab3gap1, Usp53, Ndufv2, Cdkn1b, Npepps, Htra1, Fxyd1, Dpy19l1, Plekha1, Pvalb, Myl12b, Mtmr2, Scg3,
Glud1, Ly6c1, Abca1, Tor1aip1, Kat6a, Gpc5, Epha4, Etfdh, Prpf38b, Chsy1, Wsb1, Tbca, Gm12671, Adam9, Daam2, Dld, Anp32a, Napb, Ahnak, Sfr1, Gm28437, Tkt, Sfpq, Kcnc3, Glra1,
Ube2v1, Trim9, Gm28661, Chrna7, Gm10053, Pdha1, Ptgds, Gm10359, Hexd, Agpat2, Tmod2, Hexim1, Pnisr, Atp6v1b2, mt-Nd3, Cd9, Sgip1, Vamp1, Tars3, Kpna1, Manf, Atp6v1d, Slc39a12, Pcdhgc3, Rif1,
Noct, Mapk4, Ucp1, Ankrd17, Brinp2, Kif1b, Slc38a6, Ccdc141, Slc6a5, Phlpp1, Cpne6, Igsf1, Rapgef3, Calca, Chd4, Slc41a1, Ppp1r2, Zfp664, Sema7a, Wdr82, GM10040, Srp54a, Ifrd1, Bcl2l1, Ddx5,
Patj, Atp11b, Ccnd2, Lsm14a, Hax1, Adgrg1, Trip12, Kcnk1, Psd2, Thrap3, Gm7666, Inpp5f, Xlr3b, Ash1l, Hbb-bt, AI314180, Errfi1, Rcn2, Ube3a, mt-Nd1, Igsf11, Usp31, Chd9, Agt, Lysmd4,
Gfap, Txnip, Acot11, RP23-325D10, Ankhd1, Luc7l3, Rab18, Hnrnpa2b1, Fat1, Gemin4, Prx, Dio2, Litaf, Gk, Ptpra, Sacs, Calr, Cltc, Ddi2, Slc2a1, Fbxo9, Kcnab3, Hars1, Ndufb11, Ttc14,
Vstm4, Cd63, Picalm, Stat3, Fbxl5, Vdac1, Pdia6, Hspa5, Cmas, Cpm, Cox5b, Zwint, Ppia, Traf6, Srsf6, Prnp, Hspa9, Hspg2, Lrrc4c, B3galt2, Pmp22, Rps25, Dag1, Slc7a2, Pafah1b2,
Zbtb40, Vegfa, Mindy2, Vsnl1, Mark3, Sgk1, Baz1b, Atp6v1g2, Hnrnpu, Aqp4, Selenos, Sel1l3, Eml1, Ddah1, Ech1, Prdx5, Tmem44, mt-Nd4, Cidea, Hspa8, Cav1, Nedd4, Ube2d3, Acat2, Trim2,
Eif5, Hif1a, Clec2l, Entrep2, Hspd1, Nopchap1, Mrfap1, Arl5a, Sod2, Nefh, Gabra5, Mfap3l, Ncoa4, Bmpr1b, Hadhb, Atp1b1, Plin4, Oxr1, Slc3a2, Per1, Tmem100, Vps13d, Acadl, Fzd4, Tmx2,
Tjp1, Samm50, Sucla2, Pck1, Rpl14-ps1, Cadm4, Arl8b, Dlst, Ahsa2, Nampt, Ca3, mt-Cytb, Gprc5b, Arl4d, Pnpla2, Pik3ca, Prepl, Caprin1, Ptch1, Ddit4, Sdha, Hba-a2, Pim3, Apoe, Etfb,
Kcnn2, Vwa8, Snap25, Pafah1b1, Usp54, C4b, 9330159F19Rik, Spred1, Phf3, Sash1, Zfp1009, Slc39a10, Ugp2, Ppp2r5a, Rnasek, Ivns1abp, Id2, Rps6-ps4, Ldha, Lrp1b, Pdhb, Bzw1, Gpd2, Tm2d3, Pccb,
Polr3e, Sacm1l, Zc3h11a, GM20425, Cxcl14, Acadvl, Gpd1, Mmp14, Tns3, Ttc39b, Acly, Slc38a2, Spp1, Prps2, Psma1, C3, Crebzf, Hbb-bs, Dhx9, H3f3a, Stard13, Ptms, Mfsd2a, Smox, Plin2,
Mertk, Hadh, Nefm, Git1, Srsf2, Atp5f1b, Jun, Csnk1a1, Ylpm1, Erbin, Flt1, A2m, Atp10a, Syt11, Bcas1, Nsmce3, Scn4b, Hoxb9, Uqcrc2, Plin1, Slc6a6, Dusp11, Cdip1, Dnajb4, Dock5,
Atp1b3, Plat, Kat2a, Igfbp7, Mcee, Mpc2, Gm5641, Hadha, Xbp1, mt-Nd2, P4ha1, Mt2, Fos, Pfkfb3, GM9864, Mtmr10, Scrt1, Ednrb, Ubc, Rgs4, Thbs2, Dnajc3, Glul, Suclg1, Fabp4,
Ptges3, Ftl1, Klf13, Cox7b, Cfdp1, Pdia4, Ghitm, Pitpna, Sparcl1, mt-Nd6, Serpine2, Lpin1, Ca14, F3, Ctnnd1, Marcks, Mcl1, Chmp3, Lpl, Cdh20, Coq8a, Hsp90b1, Rad23b, Ldhb, Rsrp1,
Adipor2, Atp6-ps, Itm2a, Afg3l2, Phospho1, Atp5f1c, Nars1, Acaa2, Coxfa4, Fan1, Ik, Mtmr4, Jcad, Cplx1, Chd6, Vim, Kcna2, Mef2a, Acsl1, Acaca, Aff4, Padi2, Fasn, Rgl1

Down-regulated or lower (497):
C9orf72, 5031439G07Rik, Abat, Abca2, Abhd12, Ablim2, Abr, AC149090, AC152063, Ache, Acot7, Actb, Actg1, Adamts4, Adap1, Adar, Adarb1, Adcy1, Adcy5, Adcyap1r1, Adgrb1, Adgrb2, Adgrl1, Agap1, Agap2,
Agap3, Agrn, Agtpbp1, Ahcyl1, Ahsa1, Akap12, Aktip, Aldoc, Amph, Anapc5, Ank2, Ank3, Anxa5, Anxa6, Ap2a1, Ap2b1, Ap2m1, Ap3b2, Ap3d1, Apbb1, Apc, Apc2, Aplp1, Aplp2, Apod,
App, Araf, Arf3, Arhgdia, Arhgef10, Arhgef17, Arhgef4, Arnt2, Arrb1, Arsg, Nat8l, Atcay, Atp13a2, Atp1a1, Atp1a2, Atp1a3, Atp2b2, Atp6v0a1, Atp6v0c, Atp8a1, Atp9a, Atrn, B3gat1, Baiap3, Begain,
Bsn, Cabp7, Cacna1a, Cacna1e, Cacna1g, Cadm3, Calb2, Calm3, Camk2a, Camk2b, Camk2g, Caskin1, Cbarp, Cbx6, Cd81, Cdc42bpa, Cds2, Celsr2, Celsr3, Cep170b, Chd3, Chd5, Chga, Chmp4b, Cit,
Ckb, Ckmt1, Cldn11, Clip3, Clstn1, Clstn3, Cmip, Cnp, Cntn1, Cntnap1, Cntnap5a, Col11a1, Cpe, Cplx2, Csrp1, Ctsb, Cyfip2, Dcaf7, Dctn1, Dctn2, Ddx17, Dennd5a, Dhcr24, Disp2, Dlg4,
Dnajc5, Dnajc6, Dnm1, Dnm3, Dpp6, Dpysl2, Drg1, Dst, Dtx3, Dync1h1, Dync1li2, Dynll2, Edil3, Eef1a1, Eef1a2, Eef2, Efnb3, Efr3b, Eif1, Eif4enif1, Eif4g1, Elavl3, Eml2, Endod1, Enpp2,
Epb41l1, Epb41l3, Epn1, Etnk1, Fads1, Faim2, Fam107a, Fam168a, Fam219a, Fkbp4, Flot2, Fnbp1, Fth1, Fus, G3bp2, Gaa, Gapdh, Glrb, Uba52rt, Hectd4, Gm29216, Zbed6, Gm7336, Gna12, Gnai1,
Gnai2, Gnao1, Gnas, Gnb1, Gnb2, Gng2, Golga7, Golgb1, Gpld1, Gpm6b, Gpr37l1, Gprasp1, Gprasp2, Gria2, Grin1, Grina, Grk2, Gstm1, Hap1, Hapln2, Hcn2, Hdac11, Hdac5, Herc2, Hipk2,
Hk1, Hmgcr, Hnrnpdl, Hpcal4, Hsp90ab1, Hspa12a, Hspa4l, Hsph1, Huwe1, Ice1, Ids, Ighm, Igsf8, Il33, Insig1, Ip6k1, Iqsec1, Iqsec3, Itgb4, Itih3, Itm2b, Itm2c, Jak1, Kcnab2, Kcnq2,
Kcnt1, Kif1a, Kif3c, Kif5a, Kif5b, Kmt2a, Kmt2d, L1cam, Lamp1, Ldlr, Leng8, Lgi2, Lgi3, Limk1, Aatk, Lmtk3, Lpgat1, Lrp1, Mag, Maged1, Mal, Man2a2, Map1a, Map1b, Map2,
Map4, Map4k4, Map6, Map7d1, Mapk3, Mapk8ip1, Mapk8ip3, Mapre2, Mapt, Mast1, Mboat7, Mbp, Mcf2l, Megf8, Micall1, Mid1ip1, Mobp, Mog, mt-Atp6, mt-Co2, mt-Co3, Mtch1, Mtss2, Myh14, Myo1d,
Nacc2, Nap1l5, Ncald, Ncam1, Ncdn, Ncs1, Ndn, Ndrg1, Ndrg2, Ndrg4, Nefl, Nell2, Nfasc, Nisch, Nlgn2, Nnat, Npdc1, Nptn, Nrbp2, Nrxn1, Nrxn2, Nrxn3, Nsf, Nsg1, Nsmf,
Nudcd3, Olfm1, Oxsr1, Pacs2, Pacsin1, Panx2, Patz1, Pcsk2, Pdxk, Pea15a, Peg3, Penk, Pex5l, Pfkm, Phldb1, Pigq, Pik3ip1, Pitpnm1, Pja2, Pkd1, Pkm, Pkp4, Pld3, Plec, Plekha6,
Plekhb1, Plekhm2, Plp1, Pnma8b, Pnpla6, Podxl2, Pogk, Ppip5k1, Ppp2r1a, Ppp2r2c, Ppp3ca, Prkacb, Prkar1a, Prkar1b, Prkce, Prkcz, Prr18, Prrc2a, Prrc2b, Prune2, Psap, Psd3, Ptpn11, Ptprd, Ptprn,
Ptprs, Ptprt, Purb, Rab3c, Rab6b, Rab7, Rangap1, Rap1gap, Rap1gds1, Reep5, Rhob, Rims3, Rnd2, Rnf112, Rnf157, Rnf187, Rph3a, Rpl26, Rpl3, Rpl4, Rplp1, Rps15, Rps27a, Rps29, Rps6,
Rpsa, Rtn1, Rundc3a, S100b, Sbf1, Scarb2, Scd2, Scg2, Sdc3, Selenop, Sez6, Sez6l2, Sgsm2, Sh3glb2, Shank1, Shisa4, Sidt2, Skp1, Slc12a5, Slc1a2, Slc22a17, Slc24a2, Slc25a4, Slc27a4, Slc43a2,
Slc4a3, Slc4a4, Slc6a1, Slc6a11, Slc6a9, Slc7a14, Smarcc2, Snap47, Sncb, Sncg, Snhg11, Snn, Snph, Snrnp70, Sort1, Sparc, Spock1, Spock2, Sptb, Sptbn1, Sptbn2, Sptbn4, Srcin1, Srebf2, Srrm2,
Stmn1, Stmn2, Stmn3, Stx1b, Sult4a1, Sv2a, Syngr1, Syp, Syt1, Syt2, Tbc1d9b, Tcaf1, Tecr, Tenm4, Thra, Tle5, Tln2, Tmbim6, Tmcc2, Tmeff2, Tmem130, Tmem151a, Tmem181a, Tmem278, Tnik,
Tnk2, Tnpo2, Tom1l2, Tppp, Tppp3, Tprg1l, Trak2, Trank1, Trf, Trim37, Tro, Trp53inp2, Trpc4ap, Trrap, Tspan2, Tspan7, Tspoap1, Tspyl4, Ttc3, Tuba1a, Tuba1b, Tuba4a, Tubb5, Tubb2a, Tubb2b,
Tubb3, Tubb4a, Tubb4b, Ubb, Ubr4, Uchl1, Uhmk1, Unc13a, Unc80, Usp11, Usp22, Vat1l, Vwa5b2, Wasf3, Wdfy3, Wdr1, Wdr6, Ywhae, Ywhag, Zer1, CYHR1, Zswim8

Gene set: C9orf72 Spinal cord Knockout GSE77681
Study: GSE77681
